Organism: Mus musculus
Source: Enrichr library RNAseq Automatic GEO Signatures Mouse
Set type: genes differentially expressed between conditions of a GEO RNA-seq study

Up-regulated or higher (250):
Lmo4, Camp, Pira1, Myef2, Ripk3, Nfam1, Hipk3, F930017D23Rik, Tyrobp, Spta1, Flna, Mcemp1, Tifa, Itgam, Spi1, Pirb, Trem3, S100a8, Rhd, Akap8, Rrm2, Megf9, Nrap, Akna, Fbxl3,
Alpl, Plek, Rcan2, Rac2, Csf3r, Plbd1, Aspn, Laptm5, Dync1i2, Tnfaip2, Nusap1, Hba-a2, Rgs18, Ythdf3, Ripor2, Sell, Rhag, Arhgap30, Chi3l1, Irag2, Ccnd3, Cd33, Tagln, Lrat, Cfh,
Abca13, Rgmb, Lbr, GM14548, Hipk1, Clic4, Alox5ap, Fyb1, Avl9, Hpgds, Mthfr, Mxd1, Mrgpra2b, HIST1H2AP, Nudt12, Rab5b, Stim1, Ptpn6, Pus10, C3, E2f2, Igha, Hp, Pnpla8, Asf1b,
Adam10, Ly6c2, Ogt, Hmgb2, Anxa1, Ncf1, Clec5a, Hvcn1, Hbb-bt, Slc16a1, Rbm38, Cd36, Mmp8, Lcn2, Zmym2, Plcg2, Cd52, Acap1, Ly6g, Hemgn, Antxr2, Sorbs2, Tmem123, Cpsf6, Acvr2a,
Cldn12, Chil3, Sox6, Mki67, Ltb4r1, Slc4a1, Tspan33, Fn1, Igkc, Atp2a3, Tap1, Cd177, Acta1, Icmt, Nckap1l, Ccna2, Synpo2, Plac8, Hbb-bs, Ckap2l, Fmod, Pf4, Kif11, Msn, Myocd,
Far1, H3f3a, Mylk, Phkg1, Lgals3, Pml, Tfdp2, Lsp1, AI597479, Hk3, Fabp4, Prtn3, Spcs3, Pkn2, Cecr2, Gypa, Cyba, Mmp9, Hdc, Col1a1, Ighm, Arhgap45, Stk17b, Ngp, S100a9,
Igfbp4, Myh11, Lyn, Ttn, Ptprcap, Gucy1a1, Nfatc1, Unc93b1, Tgtp1, C5ar1, Mob1a, Ly6e, Pcmtd1, Cybb, Cd53, Lilra6, Ppp2r3a, Lyz2, Tent5c, Bgn, Tmcc2, Acp5, Gdf10, Retnlg, Cpa3,
Specc1, Isg20, Hspb7, Vcam1, Grip2, Nadk2, Ugt8a, Ube2l6, Nuf2, Slc71a2, Itga4, Acta2, Pdlim5, Cenpf, Ltf, Inpp4b, Mmp13, St8sia4, Tpm2, Serp1, Slc7a2, Cnn2, Ppp1cb, Knl1, Ctse,
Cd68, Trim10, Lpl, Rab8b, Slc25a37, Tnfrsf13b, Top2a, Cxcl12, Cxcr2, Ube2c, Cd84, Nin, Ccnb2, Nxt2, Nfe2, Ptprc, Ermap, Alas2, Ccdc3, Hba-a1, Itgal, Jmjd1c, Elane, mt-Nd5, Tnc,
Thbs1, Cacul1, Syk, Tmpo, Svip, Col1a2, Mpo, Ear2, B3galt2, Ctsk, Btk, Slpi, Prkaa2, Siglecg, Ncf4, Arhgdib, Gvin2, Nr1d1, Mtrnr2l7, Myot, Col12a1, Ca1, Gypc, Ppbp, Prg2

Down-regulated or lower (250):
Cct7, Eif6, Gna11, Tsen34, Phf5a, Thoc3, Scg5, Rtraf-ps, Hmox2, Bbs4, Hspb1, Trim11, Ywhah, Pigs, Gm4735, Nudt9, Mea1, Snx32, Tusc2, Eno1b, Fbxo44, Med27, Hars1, Tpgs1, Lrrc47,
Gnb5, Mrps9, Snap47, Mrpl18, Ndufaf7, Tram1l1, Napa, Cgref1, Stmn2, Mrrf, Gnpda2, Rnf187, Ccdc28a, Atp6v1g2, Pef1, Homer2, Ndufa10, Chpf, Akr1a1, Gm7336, Syngr3, Chrm2, Rpl10a-ps1, Psmd3, Haus7,
Cuedc2, Cadm1, Slc2a1, Stoml2, Pepd, Tesc, Pmm1, Psmc5, Evi5, Gpr68, Grpel1, Lgals1, Rab11b, Aard, Trappc3, Lrrfip2, Angptl4, Dnajc7, Chga, Gm10123, Them4, Coprs, Anxa6, Isl2, Npdc1,
Gstp1, Zpr1, Ddx56, Nagk, Ascc1, Mpnd, Cmas, Comtd1, Maged1, Praf2, Ext2, Tsc22d1, Dynlrb1, Gpi-ps, Pdk3, Mrgprb5, Asns, Idh3b, Hspbp1, Fam89a, Flywch1, Atf4, Fdft1, Pgap4, Acot7,
Atp6v0e2, Nans, Metrnl, Yipf2, Rbfox2, Rps6-ps4, Snapc5, Ldhb, Qdpr, Nefl, Nherf2, Ldaf1, Nts, Rcan1, Scamp3, Tubb5, Naxe, Rbm45, Adck5, Clu, Mcrip1, Slc25a33, Zfp968-ps, Mthfsd, Ndufv1,
Tprg1l, Zscan21, Pcp4l1, Dapk3, Efhd1, Clvs2, Slc35b1, Higd1a, Tmx2, Cd320, Gne, Sytl3, Cox6a1, Ddx25, Cox6b1, Klc1, Tagln3, Sparcl1, Mdh1, Enho, Phax, Crip2, Scamp4, Serpinb6a, Tpi1,
Pdrg1, Ube2d-ps, Trappc3l, Gng3, Immt, Fdps, Actg1, Cgrrf1, Stoml1, Dnpep, Pmvk, Bag1, Ccdc136, Ndn, Nudt16l1, Mdh2, Yif1a, Gm3375, Cfdp1, Thoc5, Mrps10, Cct3, Ccdc71, Sars1, Map1lc3b,
Spag7, Hagh, Rae1, Cdyl2, Gde1, Tubb4b, Glo1, Mecr, Pagr1a, Dctn3, Ecsit, Ckb, Psma7, Calcb, Ntrk1, Hemk1, Ckmt1, Dhrs1, Txndc15, Polrmt, Gm15459, Tppp3, Atp6v1h, Agpat4, Prph,
Stmn3, Gnb3, Atp6v1e1, Tango2, Stac, Sncg, Rab2a, Spsb3, Tmem179, Eno1, Psmd4, BC031181, Rabac1, Ap1s1, Vti1b, Nherf1, Plcd4, Mthfd2, Ift38, Pcp4, Faf1, Hspb8, Prkar1b, Psmc1, Fxyd2,
Dad1, Ptpra, Cacna2d3, Wrap73, Anxa5, Pcbd1, Dync1i1, Rgs10, Sdhaf1, Klhdc4, Myl12b, Slc66a2, Cacnb3, Apoe, Ap2s1, Hspa8, Uck1, Acat2, Hsp90ab1, Nme1, Suds3, Rasgef1c, Tecr, Mettl8, Sult4a1

Set: Rvd6 Stereoisomer Post-Injury Trigeminal GSE138685 1
Study: GSE138685
